# Dexrazoxane

Organism: Homo sapiens
Source: Harmonizome dataset DeepCoverMOA Drug Mechanisms of Action
Set type: drug perturbation
Association: gene-small molecule associations by differential expression of gene following small molecule perturbation
Measurement: protein expression by mass spectrometry

High expression (100):
HNRNPU ENTR1 FAT4 BCOR MCOLN3 IMP3 MDM2 CDKN1A PTPDC1 MCOLN1 TNS2 F2RL1 GPATCH2L EMC10 FMNL3 PRKAA2 C9orf72 KMT2B SPCS1 TSLIG3C MARVELD3 SLC30A6 ADGRF1 ZNF3 METTL25
IMMT DYNLT3 RPL37 FAM222B CBX7 DOCK3 MOCOS DOP1A NFE2L1 RNF126 ATG14 IGF1R CD82 NAV2 IER3IP1 VWA1 TIGD2 EIF5A2 NOL12 H1-2 SHPRH H1-5 RPS25 ABI1 PHLDA3
HSBP1 SLC30A3 GXYLT1 FAM120C KLHL2 KIAA0586 ATMIN DCBLD1 MSX2 HMGB2 ZNF337 MAP2K5 KAZN AKAP6 DEAF1 RFTN1 ZNF652 RPL15 RPS18 CDC25B RAC3 RPL23A TGIF1 BORA RAB5IF
TP53I3 PRR3 IPMK ZMYM5 FBXL4 EPHB4 MT1X KIF26A IFI30 TNXB RPL12 CCDC158 WDR24 RNF135 TIMM9 TEDC2 KCMF1 TRO DRC4 TPRG1L RBMS1 KCNK1 LRRFIP1 CCDC18 PCNX3

Low expression (100):
DERPC, ZNF394, ZNF451, IL17RB, ZFHX4, ZFP90, HPS4, PARPBP, IRAK2, COL14A1, CDC25A, ZBTB39, USP53, ZNF584, SERF2, H3-3A, SAXO6, SLC30A7, TMEM168, C5, F8, NAA38, GPRASP2, ZNF275, TMEM231,
ADAP2, CREG1, CCAR2, OSER1, FRMPD3, PCBD2, TMEM237, TMPO, MEST, ADAM22, CLGN, B2M, MSMO1, SON, PHPT1, CEPT1, PLGRKT, CLDN3, REEP1, STOML1, SPOPL, RPL26, UST, HAPLN3, SCD,
CRELD2, MINDY4, RNF130, ANKRD16, CCDC110, H2AC18, NCKAP5L, CAPN6, BSPRY, TOP2B, SIRT3, MGMT, PPARD, ERICH5, DYNC2I1, ROS1, GON7, RAB29, LMCD1, CKM, PAQR4, RASSF3, JAG1, HACD1, PTTG1IP,
TM7SF2, TM7SF3, PLEKHO2, TSPOAP1, DOLK, HMGN4, TMEM87B, FHIT, DCDC1, DMTN, ARG2, MCL1, PSMB9, MINDY2, SP140, HIPK1, CD63, ORC3, TUBB4A, ZRSR2, SLC4A11, NEMP2, ARL6IP6, GPD1, GUK1

Link: https://pubchem.ncbi.nlm.nih.gov/compound/71384
